STK410283
Homo sapiens, Enrichr library Proteomics Drug Atlas 2023

Set type: proteins whose abundance changes after treatment with a compound
Resource: https://www.nature.com/articles/s41587-022-01539-0

Up-regulated or higher (148):
- BMPR1B (bone morphogenetic protein receptor type 1B)
- FRRS1 (ferric chelate reductase 1)
- TMEM185B (transmembrane protein 185B)
- MFGE8 (milk fat globule EGF and factor V/VIII domain containing)
- B4GALT5 (beta-1,4-galactosyltransferase 5)
- HMGCS1 (3-hydroxy-3-methylglutaryl-CoA synthase 1)
- GPC1 (glypican 1)
- TIMP2 (TIMP metallopeptidase inhibitor 2)
- RHOB (ras homolog family member B)
- ADGRG1 (adhesion G protein-coupled receptor G1)
- ALDOC (aldolase, fructose-bisphosphate C)
- RNF13 (ring finger protein 13)
- SGMS2 (sphingomyelin synthase 2)
- SDCBP (syndecan binding protein)
- HSD17B7 (hydroxysteroid 17-beta dehydrogenase 7)
- NDFIP1 (Nedd4 family interacting protein 1)
- SLC43A2 (solute carrier family 43 member 2)
- GINM1 (glycosylated integral membrane protein 1)
- ITM2C (integral membrane protein 2C)
- TTYH2 (tweety family member 2)
- ATF3 (activating transcription factor 3)
- IFNGR1 (interferon gamma receptor 1)
- SERINC3 (serine incorporator 3)
- BDP1 (BDP1 general transcription factor IIIB subunit)
- SPINT2 (serine peptidase inhibitor, Kunitz type 2)
- CLU (clusterin)
- ZDHHC20 (zDHHC palmitoyltransferase 20)
- ITM2B (integral membrane protein 2B)
- APP (amyloid beta precursor protein)
- ELF3 (E74 like ETS transcription factor 3)
- ADGRG6 (adhesion G protein-coupled receptor G6)
- PCDH1 (protocadherin 1)
- ITFG1 (integrin alpha FG-GAP repeat containing 1)
- CTSA (cathepsin A)
- LSS (lanosterol synthase)
- PAM (peptidylglycine alpha-amidating monooxygenase)
- SC5D (sterol-C5-desaturase)
- GJB3 (gap junction protein beta 3)
- PTPRF (protein tyrosine phosphatase receptor type F)
- AREG (amphiregulin)
- LRIG2 (leucine rich repeats and immunoglobulin like domains 2)
- CPE (carboxypeptidase E)
- NCAM1 (neural cell adhesion molecule 1)
- PLD3 (phospholipase D family member 3)
- MTMR4 (myotubularin related protein 4)
- NR4A1 (nuclear receptor subfamily 4 group A member 1)
- MVD (mevalonate diphosphate decarboxylase)
- HS6ST2 (heparan sulfate 6-O-sulfotransferase 2)
- MSMO1 (methylsterol monooxygenase 1)
- ZFYVE21 (zinc finger FYVE-type containing 21)
- TGFBR3 (transforming growth factor beta receptor 3)
- TSPAN3 (tetraspanin 3)
- TIMP1 (TIMP metallopeptidase inhibitor 1)
- GRN (granulin precursor)
- JAG1 (jagged canonical Notch ligand 1)
- HIF1A (hypoxia inducible factor 1 subunit alpha)
- TNFRSF10D (TNF receptor superfamily member 10d)
- PTPRD (protein tyrosine phosphatase receptor type D)
- TNFRSF10B (TNF receptor superfamily member 10b)
- MFAP3L (microfibril associated protein 3 like)
- RYK (receptor like tyrosine kinase)
- PLAU (plasminogen activator, urokinase)
- IFITM3 (interferon induced transmembrane protein 3)
- BMPR1A (bone morphogenetic protein receptor type 1A)
- ZNF616 (zinc finger protein 616)
- F2RL1 (F2R like trypsin receptor 1)
- PTPRS (protein tyrosine phosphatase receptor type S)
- TACSTD2 (tumor associated calcium signal transducer 2)
- TNFSF9 (TNF superfamily member 9)
- DHCR24 (24-dehydrocholesterol reductase)
- DDR1 (discoidin domain receptor tyrosine kinase 1)
- SQLE (squalene epoxidase)
- ACSS2 (acyl-CoA synthetase short chain family member 2)
- PCSK9 (proprotein convertase subtilisin/kexin type 9)
- FGFR4 (fibroblast growth factor receptor 4)
- LOXL2 (lysyl oxidase like 2)
- HMOX1 (heme oxygenase 1)
- TNFRSF21 (TNF receptor superfamily member 21)
- TGFBR1 (transforming growth factor beta receptor 1)
- LPIN1 (lipin 1)
- IGFBP6 (insulin like growth factor binding protein 6)
- MYRF (myelin regulatory factor)
- LRP11 (LDL receptor related protein 11)
- MAP1LC3B2 (microtubule associated protein 1 light chain 3 beta 2)
- DHCR7 (7-dehydrocholesterol reductase)
- APLP2 (amyloid beta precursor like protein 2)
- DAG1 (dystroglycan 1)
- MVK (mevalonate kinase)
- IDI1 (isopentenyl-diphosphate delta isomerase 1)
- LDLR (low density lipoprotein receptor)
- STEAP3 (STEAP3 metalloreductase)
- PRSS8 (serine protease 8)
- PCDHGA10 (protocadherin gamma subfamily A, 10)
- NEO1 (neogenin 1)
- HMGCR (3-hydroxy-3-methylglutaryl-CoA reductase)
- HGFAC (HGF activator)
- FDPS (farnesyl diphosphate synthase)
- CLDND1 (claudin domain containing 1)
- PSAP (prosaposin)
- FDFT1 (farnesyl-diphosphate farnesyltransferase 1)
- NDFIP2 (Nedd4 family interacting protein 2)
- CYP51A1 (cytochrome P450 family 51 subfamily A member 1)
- CTSL (cathepsin L)
- CCDC112 (coiled-coil domain containing 112)
- PLEKHA7 (pleckstrin homology domain containing A7)
- B2M (beta-2-microglobulin)
- NBR1 (NBR1 autophagy cargo receptor)
- ERG28 (ergosterol biosynthesis 28 homolog)
- OSMR (oncostatin M receptor)
- COL17A1 (collagen type XVII alpha 1 chain)
- SPINT1 (serine peptidase inhibitor, Kunitz type 1)
- APOB (apolipoprotein B)
- PFKFB4 (6-phosphofructo-2-kinase/fructose-2,6-biphosphatase 4)
- PAH (phenylalanine hydroxylase)
- TMEM248 (transmembrane protein 248)
- LAPTM4A (lysosomal protein transmembrane 4 alpha)
- LRP12 (LDL receptor related protein 12)
- MICA (MHC class I polypeptide-related sequence A)
- SLC38A2 (solute carrier family 38 member 2)
- STARD4 (StAR related lipid transfer domain containing 4)
- TAX1BP1 (Tax1 binding protein 1)
- TMEM59 (transmembrane protein 59)
- RNF130 (ring finger protein 130)
- UGCG (UDP-glucose ceramide glucosyltransferase)
- IL13RA1 (interleukin 13 receptor subunit alpha 1)
- DNAH6 (dynein axonemal heavy chain 6)
- SDC4 (syndecan 4)
- NTN1 (netrin 1)
- MKNK2 (MAPK interacting serine/threonine kinase 2)
- FAT1 (FAT atypical cadherin 1)
- NPC1 (NPC intracellular cholesterol transporter 1)
- PTTG1IP (PTTG1 interacting protein)
- SQSTM1 (sequestosome 1)
- APOE (apolipoprotein E)
- UNC5B (unc-5 netrin receptor B)
- IGSF8 (immunoglobulin superfamily member 8)
- ACAT2 (acetyl-CoA acetyltransferase 2)
- CD81 (CD81 molecule)
- NCOA4 (nuclear receptor coactivator 4)
- PRNP (prion protein (Kanno blood group))
- RNF149 (ring finger protein 149)
- ANGPTL4 (angiopoietin like 4)
- SCD (stearoyl-CoA desaturase)
- CALCOCO2 (calcium binding and coiled-coil domain 2)
- LRP10 (LDL receptor related protein 10)
- HS6ST1 (heparan sulfate 6-O-sulfotransferase 1)
- KLHL23 (kelch like family member 23)
- CTSV (cathepsin V)

Down-regulated or lower (142):
PACSIN1 LANCL3 FOSL1 OIP5 CACNA1E GPX1 SKI SOX7 NDUFS8 GPN3 WSB2 TPD52L1 GPX4 MLPH ELP3 ALDH1A1 SAV1 RFTN1 CFAP58 PDSS1 ZNF22 COQ8A CCDC150 FAM3C OTUD5
DEPDC1 ARL4C EIF4EBP2 JPT1 SDE2 CDCA7L ZBTB44 SELENOW ZNF543 MUTYH RUSC1 DPH1 FNIP1 TRAPPC6A BRIP1 CDK5RAP1 TMEM134 MARCKSL1 NEK2 DHFR ZNF724 MARCKS SMAD3 ERVK3-1 PRKCH
GTSF1 SNRPF SDHB CDKN3 EXO1 ZKSCAN2 ENO1 GPBP1 KLHL15 IGFBP5 LRRC58 NOL12 RAB11FIP1 PRIMPOL SKP2 PRR3 FDX1 VCF1 ARHGAP28 ABRACL KMT2B SELENOF SUPT7L TRAIP SIVA1
DNA2 RASSF2 INPP5K H3C1 PIM1 PLIN2 PITX1 PRIM2 UBE2C NTHL1 ETNK2 ZFP36L1 HES1 TYW2 BNIP2 ZNF446 RBM15B SDC1 CENPM MT2A LYRM7 MMACHC ATG10 TNFAIP8 CISD1
TMBIM6 ELK1 SLC25A39 CCDC85B CENPF SFR1 DERPC MIS18A TLE1 HOXB4 MT1E CDK6 SYTL3 RAB11FIP2 MT1F CRYM POLR2I RGN PHLDB2 CIAO3 FTL COA4 PPAT ZNF317 SERF2
NEB PPP1R14B ZNF337 HNRNPU F8A1 RWDD2A DCAF15 FAM117B UBL5 PPP2R5C UHMK1 METTL17 DYM RRM2 CRIPT SELENOH RTEL1
